11-Dichloroethene-600 mg/kg in Water-Rat-Liver-1d
Rattus norvegicus, Enrichr library DrugMatrix

Set type: genes differentially expressed in rat or human cells and tissues after a compound
Resource: https://ntp.niehs.nih.gov/drugmatrix/

Up-regulated or higher (310):
Acadvl, Map2k5, Tyrobp, Pgcka1, Rpl39, Acaa1b, Tat, Usp3, Naxe, Tmed7, Cyp2a2, Fuca1, Cyp7a1, Phlda3, Spp2, Haao, Psmb7, Hsd17b2, Rab17, Atp13a1, Hexa, Cyp17a1, Hacd2, Rbp1, Gchfr,
Cope, Slc25a25, Tmem256, Glul, Tacr1, Macroh2a1, Rnd2, Fth1, Ephx2, Gnmt, Mrpl14, Ap2m1, Acads, Wfdc2, Pmvk, Serpina3c, Ca3, Nubp1, Pgm2, Dnaja2, Apoe, Mvd, Psme1, Isoc2b, Acly,
Clec4f, Arpin, Stx5, Urah, Tagln2, Adprs, Ube2b, Slc22a1, Apoa1, Diaph1, Timm13, Nlgn2, Alcam, Etfb, Psmc4, Ugt2b15, Slc22a18, Apoa2, Dcxr, Use1, Agt, Pop5, Rbis, Slpi, Smad5,
Ldha, Aspg, Nr1h3, Mif, Rps10, Alas2, Mpc1, Hnrnpm, Tmem223, Vim, Erp29, Nxt1, Khk, Tmem97, Dnajc15, Ndufa5, Acaa2, Msrb1, Snrnp25, Swi5, Ldhal1, Rcn3, Rack1, Sdf2l1, Sephs2,
Pmpca, Mpp1, Tsku, Mbd3, Thap3, Fads2, Pkig, Atp5mc1, Npc2, Prph, Rab29, Anapc11, Wbp1l, Sparc, Dnpep, Psmb4, Crem, Clns1a, Glod5, Tgm2, Chst10, Jagn1, Oas1k, Rps6, Son,
Plekhf1, Pecr, Exosc4, Mlycd, F10, Dhrs11, Cdipt, Prdx4, Ip6k1, Fcna, Rpsa, Mpnd, Stard10, Rpl12, Eef2, Lsm5, Txndc15, Serpina10, Nr1i2, Rps17, Grhpr, Kcnt1, Cavin2, Sar1b, Tst,
Sert1, Acad8, Grpel1, Timm10, Med21, Amfr, RGD1561181, Cops6, Pemt, Mcrip2, Pacc1, Cpq, Dohh, Dus1l, Gpat4, Pdia5, Psmd4, Jtb, Sertad1, Gsta2, Depp1, Klc4, Urod, Pdrg1, Plbd2,
Hspa8, Clk4, Gstp1, S100a16, Slco1a1, Clpp, Akr1d1, Tfam, Tmem14c, Ntmt1, Mgat1, Sds, Cox19, Rps15, Echdc2, Trappc1, Gmfg, Lamtor4, Fahd2a, Pgp, Nme3, C4bpa, Asgr1, Alad, Babam2,
Nme2, Bola1, Ppie, Vps25, Amacr, Slc22a7, Prodh2, Cops4, Cmbl, Mat1a, Kmt2b, Bsg, Tprg1l, Yrdc, Ctsf, Psmb10, Pitpnb, Sub1, Zdhhc16, Lhpp, Usp18, Naxd, Dnlz, Cenatac, Mrpl9,
Ndufs7, Mecr, Gpx3, Hspe1, Pccb, Macrod1, Abcb6, Trappc6a, Fbxw5, Sparcl1, Masp2, Atp1b1, Exosc5, Akr1a1, Flna, Lamp1, Nedd8, Slc39a4, Apoa5, Gmppa, Mrpl28, Pet100, Paxx, Selenof, Sdhb,
Camk1, Cd63, C1qc, Apcs, Upb1, Araf, Psmc2, Sars1, RGD1564906, Abtb1, Mrps33, Gck, S100a4, Mvk, Cyp2c6, Comtd1, Ninj1, Mterf4, Gda, Fcgrt, Isyna1, Itpa, Cd74, Anxa1, Tmem53,
C1qa, Erlin1, Arf5, Isca1, Hmga2, Rexo2, Cisd3, Abhd2, Pcolce, Ndufb8, Csad, Tmem176a, Ftcd, Pbld1, Uqcc2, Yipf1, Wdr12, Mpst, RT1-Da, Mrps23, Amigo3, Gcgr, Pfdn1, Atp6v0b, Itih3,
Park7, Sc5d, Rps19, Tpm2, Ccdc126, Sat2, Mtarc2, Os9, Rab11a, Alkbh3

Down-regulated or lower (290):
Zfp36l1 Abi1 Cyp51 Enpp3 Slc25a3 Ndufv2 Ei24 Prdx1 Ctsc Tmem205 Cdc42 Retsat Lamp2 Eif2s2 Nfatc4 Hadh Abhd8 Comt Kynu Sult1e1 Rida Ndfip1 Adh1c Cyp3a23-3a1 Orm1
Sypl1 Serpini2 Katnbl1 Fabp1 Ccl6 Acox1 Mbl1 Rnase4 Icam1 Vamp4 Lyve1 G0s2 Sdhd Ivns1abp Cltc Cops9 Hacl1 C1qbp Uqcrc2 Fbp1 Kcna2 LOC685548 Pfkfb1 Vps51 Plau
Cdo1 Ephx1 Lcat Perp Slc27a2 Ceacam9 Nit1 Hadhb Ssr3 Tln2 Baat Mgst1 Mtarc1 Clpx Mtch2 Rnf5 Hprt1 Hibadh Mgat4b Cpb2 Rpl10 Plg Yipf5 Bcap31 UGT1A6
Pdia3 Insig2 Pgap6 Aldh3a2 Eci3 Prkd3 Pck1 Emc3 P4hb Fgb Mrps5 Tram1 Npm1 Cdh1 Clp1 Hspa5 Dgat2 Rps8 Abhd14b Ces1c Chpt1 Ehhadh Trap1 Coa5 Ghdc
Lipc Gk Sptbn1 RGD1565889 Timm23 Slc38a3 Hmgn1 Cdc50a Shmt2 Snw1 Myd88 Nipsnap1 Tsc22d1 Immt Fetub Pon2 SULT1C1 Cth Psma5 Abcb11 Ppp2r1b Cfi Ttn Acsl4 Cyp3a18
Adtrp Rrp7a Tubb4b Bkgd Azgp1 Hrg LOC120102456 Slc37a4 Rps20 Stt3b Smpd1 Nit2 G6pc1 Nsdhl Nrep Phb2 Rps3a Cp Cideb Aox1 Sod1 Acsl1 Furin Copa Psma2
Atp5mc3 Ccz1 Avpr1a Rbm39 Manf Vdac2 Ang Serpina3n Dhtkd1 Nipsnap3a Selenop Adhfe1 Hsbp1 Cyp2e1 Sqor Isca2 Tmbim6 LOC120101643 Ugdh Alb Sult2a1 Mrpl18 Gc Lgals8 Tmed2
Pah Aldh6a1 Cisd1 Aadac Crot Havcr1 Hao2 Popdc2 Trappc13 Nrbp2 Hnrnpk Asic3 Itih4 C2 Fyttd1 Myh9 Cyp2c11 Mrfap1 Gstm1 Gsta3 Bzw1 Psmg1 Nedd4 Rnls Sdcbp Slc40a1
Fads1 Rnf10 Pgam1 Apoc1 Trnt1 Suclg1 Marchf6 Rab5if Ndufa3 Aadat Serpina3m Lamtor2 Atp5f1c Glyatl2 RGD1309362 Slc10a1 Otc Zfyve21 Sec11a Cycs Ccdc47 Pklr Slc2a2 Ppa1 Reep6
Gbe1 Ppp1r3c Atp5f1a Smim14 Atp5pb Cyp1a2 Srd5a1 Nudt21 Pon1 Ddx6 Sult1a1 As3mt C3 Ndufb11 Snx3 Cyp2c22 Mcee C4bpb Fabp7 Eif5 Esd Kdelr2 Gamt Cyb5a Vdac3
Nnt C1s Serpind1 Psmc1 Serping1 Scp2 Lmbrd1 Ybx1 Pts Gnb1 Rarres2 Ubqln1 Tcp1 Tpt1 Pabir1 Nme1 Degs1 Pigr Wbp2 Ugp2 Pcbp1 Klkb1 Stac3 Rpl23 Ndufb5
Cd302 Clu Fh Osbpl9 Adss2 RGD1565157 Lypla1 Rad23b Psmb2 Vtn Tm4sf4 Cxxc5 Rpl18 Adi1
